Organism: Homo sapiens
Source: LncRNA2Target, expression changes after lncRNA knockdown or overexpression

Genes that go up (20):
TSGA10, THEMIS2, ANK2, DLEU7, PAX2, LINC00939, MGAT4C, NME5, MATN2, PCDHGC3, PTPN20, SLC26A8, BEND2, TCEAL7, ZNF708, TRIM9, GFRA3, MPPED2, CD3D, NDST3

Experiment: NEAT1 experiment 33
